Set: CPD003 MCF7 24H-trichostatin a-10.0
Species: Homo sapiens
Database: Enrichr library LINCS L1000 Chem Pert
Set type: genes differentially expressed after treatment with a drug or compound
Resource: https://clue.io/

Up-regulated or higher (142):
- DHRS12 (dehydrogenase/reductase 12)
- CPNE6 (copine 6)
- PLS1 (plastin 1)
- DAPK1 (death associated protein kinase 1)
- VWA7 (von Willebrand factor A domain containing 7)
- COL1A1 (collagen type I alpha 1 chain)
- SLC17A7 (solute carrier family 17 member 7)
- MCUR1 (mitochondrial calcium uniporter regulator 1)
- ZNF813 (zinc finger protein 813)
- ACAA2 (acetyl-CoA acyltransferase 2)
- AMZ2 (archaelysin family metallopeptidase 2)
- ADIPOR1 (adiponectin receptor 1)
- CRISP1 (cysteine rich secretory protein 1)
- CLCN7 (Cl-/H+ antiporter 7)
- AURKA (aurora kinase A)
- CHERP (calcium homeostasis endoplasmic reticulum protein)
- FBXO24 (F-box protein 24)
- FSHB (follicle stimulating hormone subunit beta)
- GRN (granulin precursor)
- CA12 (carbonic anhydrase 12)
- DDAH1 (dimethylarginine dimethylaminohydrolase 1)
- NBR1 (NBR1 autophagy cargo receptor)
- CXCL10 (C-X-C motif chemokine ligand 10)
- RASA1 (RAS p21 protein activator 1)
- KAT8 (lysine acetyltransferase 8)
- BAX (BCL2 associated X, apoptosis regulator)
- MTF2 (metal response element binding transcription factor 2)
- NOTCH1 (notch receptor 1)
- ZNF862 (zinc finger protein 862)
- PPP6R1 (protein phosphatase 6 regulatory subunit 1)
- CDK13 (cyclin dependent kinase 13)
- BTF3 (basic transcription factor 3)
- MRPL12 (mitochondrial ribosomal protein L12)
- ANXA9 (annexin A9)
- CORIN (corin, serine peptidase)
- CA5BP1 (carbonic anhydrase 5B pseudogene 1)
- DPM2 (dolichyl-phosphate mannosyltransferase subunit 2, regulatory)
- MEIS3P1 (Meis homeobox 3 pseudogene 1)
- ATP6V0A2 (ATPase H+ transporting V0 subunit a2)
- ACAT2 (acetyl-CoA acetyltransferase 2)
- ABCC3 (ATP binding cassette subfamily C member 3)
- BIN3-IT1 (BIN3 intronic transcript 1)
- MACROH2A1 (macroH2A.1 histone)
- GSC2 (goosecoid homeobox 2)
- CCDC144A (coiled-coil domain containing 144A)
- ABCF3 (ATP binding cassette subfamily F member 3)
- ENSA (endosulfine alpha)
- BAP1 (BRCA1 associated deubiquitinase 1)
- FRS2 (fibroblast growth factor receptor substrate 2)
- MIA2 (MIA SH3 domain ER export factor 2)
- CLU (clusterin)
- SLCO5A1 (solute carrier organic anion transporter family member 5A1)
- ADAM17 (ADAM metallopeptidase domain 17)
- PACSIN3 (protein kinase C and casein kinase substrate in neurons 3)
- GOLGB1 (golgin B1)
- CCNA2 (cyclin A2)
- VCAM1 (vascular cell adhesion molecule 1)
- APOE (apolipoprotein E)
- NEU2 (neuraminidase 2)
- DLGAP1 (DLG associated protein 1)
- TAF7L (TATA-box binding protein associated factor 7 like)
- PROM1 (prominin 1)
- HAB1
- RMC1 (regulator of MON1-CCZ1)
- CACNA1D (calcium voltage-gated channel subunit alpha1 D)
- ARID1A (AT-rich interaction domain 1A)
- DTL (denticleless E3 ubiquitin protein ligase adapter)
- CIB2 (calcium and integrin binding family member 2)
- ARHGAP28 (Rho GTPase activating protein 28)
- FBXL14 (F-box and leucine rich repeat protein 14)
- AKT1 (AKT serine/threonine kinase 1)
- CCNA1 (cyclin A1)
- MPC2 (mitochondrial pyruvate carrier 2)
- CHRNA2 (cholinergic receptor nicotinic alpha 2 subunit)
- CCND2 (cyclin D2)
- ARHGDIA (Rho GDP dissociation inhibitor alpha)
- CEP68 (centrosomal protein 68)
- RAB3GAP2 (RAB3 GTPase activating non-catalytic protein subunit 2)
- ELP4 (elongator acetyltransferase complex subunit 4)
- ACOX3 (acyl-CoA oxidase 3, pristanoyl)
- PKP3 (plakophilin 3)
- NAXD (NAD(P)HX dehydratase)
- CRH (corticotropin releasing hormone)
- APOOL (apolipoprotein O like)
- P4HA2 (prolyl 4-hydroxylase subunit alpha 2)
- PTK2B (protein tyrosine kinase 2 beta)
- CTSS (cathepsin S)
- AHCYL2 (adenosylhomocysteinase like 2)
- PRPF18 (pre-mRNA processing factor 18)
- ADCYAP1 (adenylate cyclase activating polypeptide 1)
- BHMT2 (betaine--homocysteine S-methyltransferase 2)
- PGM1 (phosphoglucomutase 1)
- PPP1R3D (protein phosphatase 1 regulatory subunit 3D)
- RIPOR1 (RHO family interacting cell polarization regulator 1)
- ETV2 (ETS variant transcription factor 2)
- TIMP2 (TIMP metallopeptidase inhibitor 2)
- NFKB2 (nuclear factor kappa B subunit 2)
- DOCK2 (dedicator of cytokinesis 2)
- CFH (complement factor H)
- EMC8 (ER membrane protein complex subunit 8)
- GPC1 (glypican 1)
- SLC27A3 (solute carrier family 27 member 3)
- H2AX (H2A.X variant histone)
- DCTD (dCMP deaminase)
- DSG2 (desmoglein 2)
- CLASP2 (cytoplasmic linker associated protein 2)
- DST (dystonin)
- EDEM3 (ER degradation enhancing alpha-mannosidase like protein 3)
- NTRK2 (neurotrophic receptor tyrosine kinase 2)
- CYP2A7 (cytochrome P450 family 2 subfamily A member 7)
- ARL4C (ARF like GTPase 4C)
- ANGEL2 (angel homolog 2)
- ANKRA2 (ankyrin repeat family A member 2)
- CLPX (caseinolytic mitochondrial matrix peptidase chaperone subunit X)
- ZNF816 (zinc finger protein 816)
- CDKN2A (cyclin dependent kinase inhibitor 2A)
- LIG3 (DNA ligase 3)
- AMDHD2 (amidohydrolase domain containing 2)
- BEST2 (bestrophin 2)
- EPHA3 (EPH receptor A3)
- ATF7IP (activating transcription factor 7 interacting protein)
- IL6ST (interleukin 6 cytokine family signal transducer)
- AP1S2 (adaptor related protein complex 1 subunit sigma 2)
- ABCC6 (ATP binding cassette subfamily C member 6)
- GHR (growth hormone receptor)
- COPZ1 (coat protein complex I subunit zeta 1)
- ABCB6 (ATP binding cassette subfamily B member 6 (LAN blood group))
- CDKN2D (cyclin dependent kinase inhibitor 2D)
- EI24 (EI24 autophagy associated transmembrane protein)
- SPP1 (secreted phosphoprotein 1)
- CDS2 (CDP-diacylglycerol synthase 2)
- EMG1 (EMG1 N1-specific pseudouridine methyltransferase)
- CTNNA1 (catenin alpha 1)
- ZNF586 (zinc finger protein 586)
- GTF2H3 (general transcription factor IIH subunit 3)
- CS (citrate synthase)
- ADSL (adenylosuccinate lyase)
- CORO1A (coronin 1A)
- APBB2 (amyloid beta precursor protein binding family B member 2)
- SMC1A (structural maintenance of chromosomes 1A)
- ANGPTL2 (angiopoietin like 2)
- CXCR6 (C-X-C motif chemokine receptor 6)

Down-regulated or lower (147):
- AARS1 (alanyl-tRNA synthetase 1)
- AARSD1 (alanyl-tRNA synthetase domain containing 1)
- AASDHPPT (aminoadipate-semialdehyde dehydrogenase-phosphopantetheinyl transferase)
- ACTR5 (actin related protein 5)
- ADD3 (adducin 3)
- ADGRA2 (adhesion G protein-coupled receptor A2)
- ADGRB1 (adhesion G protein-coupled receptor B1)
- ADGRE3 (adhesion G protein-coupled receptor E3)
- ADSL (adenylosuccinate lyase)
- AFF1 (ALF transcription elongation factor 1)
- AGK (acylglycerol kinase)
- AKAP13 (A-kinase anchoring protein 13)
- ALDOC (aldolase, fructose-bisphosphate C)
- AMD1 (adenosylmethionine decarboxylase 1)
- APEH (acylaminoacyl-peptide hydrolase)
- APOBEC3G (apolipoprotein B mRNA editing enzyme catalytic subunit 3G)
- AQP9 (aquaporin 9)
- ARAP2 (ArfGAP with RhoGAP domain, ankyrin repeat and PH domain 2)
- ARHGAP25 (Rho GTPase activating protein 25)
- ARHGEF12 (Rho guanine nucleotide exchange factor 12)
- ARL6IP4 (ARF like GTPase 6 interacting protein 4)
- ASAH1 (N-acylsphingosine amidohydrolase 1)
- ASB8 (ankyrin repeat and SOCS box containing 8)
- ASGR1 (asialoglycoprotein receptor 1)
- ASMT (acetylserotonin O-methyltransferase)
- ATP2A3 (ATPase sarcoplasmic/endoplasmic reticulum Ca2+ transporting 3)
- ATP2C1 (ATPase secretory pathway Ca2+ transporting 1)
- ATP5MG (ATP synthase membrane subunit g)
- ATP9A (ATPase phospholipid transporting 9A)
- B3GALT1 (beta-1,3-galactosyltransferase 1)
- B3GNT1
- BAHD1 (bromo adjacent homology domain containing 1)
- BLK (BLK proto-oncogene, Src family tyrosine kinase)
- BMP5 (bone morphogenetic protein 5)
- BMP7 (bone morphogenetic protein 7)
- CACNG2 (calcium voltage-gated channel auxiliary subunit gamma 2)
- CADM4 (cell adhesion molecule 4)
- CALY (calcyon neuron specific vesicular protein)
- CASP10 (caspase 10)
- CCNP (cyclin P)
- CCNT2 (cyclin T2)
- CD3G (CD3 gamma subunit of T-cell receptor complex)
- CD4 (CD4 molecule)
- CD44 (CD44 molecule (IN blood group))
- CEP57 (centrosomal protein 57)
- CGA (glycoprotein hormones, alpha polypeptide)
- CHD3 (chromodomain helicase DNA binding protein 3)
- CLCA1 (chloride channel accessory 1)
- CLCNKB (chloride voltage-gated channel Kb)
- COA1 (cytochrome c oxidase assembly factor 1)
- COL19A1 (collagen type XIX alpha 1 chain)
- COX7A2 (cytochrome c oxidase subunit 7A2)
- COX7B (cytochrome c oxidase subunit 7B)
- CRB1 (crumbs cell polarity complex component 1)
- CRYZ (crystallin zeta)
- CTRL (chymotrypsin like)
- CXCR1 (C-X-C motif chemokine receptor 1)
- CYFIP2 (cytoplasmic FMR1 interacting protein 2)
- CYP1A1 (cytochrome P450 family 1 subfamily A member 1)
- CYP4A11 (cytochrome P450 family 4 subfamily A member 11)
- DAXX (death domain associated protein)
- DBP (D-box binding PAR bZIP transcription factor)
- DCAF7 (DDB1 and CUL4 associated factor 7)
- DDX43 (DEAD-box helicase 43)
- DIMT1 (DIM1 rRNA methyltransferase and ribosome maturation factor)
- DNAJA2 (DnaJ heat shock protein family (Hsp40) member A2)
- DNAJC6 (DnaJ heat shock protein family (Hsp40) member C6)
- DSP (desmoplakin)
- DUSP4 (dual specificity phosphatase 4)
- DVL2 (dishevelled segment polarity protein 2)
- EFCAB14 (EF-hand calcium binding domain 14)
- ELK4 (ETS transcription factor ELK4)
- EPS8L3 (EPS8 signaling adaptor L3)
- FAM171A1 (family with sequence similarity 171 member A1)
- FBLN2 (fibulin 2)
- FBRS (fibrosin)
- FBXO11 (F-box protein 11)
- FKBP1A (FKBP prolyl isomerase 1A)
- FRMPD1 (FERM and PDZ domain containing 1)
- FRZB (frizzled related protein)
- FZD1 (frizzled class receptor 1)
- GAPDH (glyceraldehyde-3-phosphate dehydrogenase)
- GCNT1 (glucosaminyl (N-acetyl) transferase 1)
- GGCX (gamma-glutamyl carboxylase)
- GLOD4 (glyoxalase domain containing 4)
- GLRX3 (glutaredoxin 3)
- GOSR1 (golgi SNAP receptor complex member 1)
- GPR161 (G protein-coupled receptor 161)
- GRM4 (glutamate metabotropic receptor 4)
- GUCY1A2 (guanylate cyclase 1 soluble subunit alpha 2)
- HILPDA (hypoxia inducible lipid droplet associated)
- HLA-DMA (major histocompatibility complex, class II, DM alpha)
- HLA-DRA (major histocompatibility complex, class II, DR alpha)
- HUWE1 (HECT, UBA and WWE domain containing E3 ubiquitin protein ligase 1)
- IFNA2 (interferon alpha 2)
- IFNGR1 (interferon gamma receptor 1)
- IGF2R (insulin like growth factor 2 receptor)
- JPT2 (Jupiter microtubule associated homolog 2)
- KCND3 (potassium voltage-gated channel subfamily D member 3)
- KLF15 (KLF transcription factor 15)
- KNG1 (kininogen 1)
- KRT8P12 (keratin 8 pseudogene 12)
- METTL4 (methyltransferase 4, N6-adenosine)
- MMP2 (matrix metallopeptidase 2)
- MNAT1 (MNAT1 component of CDK activating kinase)
- MOG (myelin oligodendrocyte glycoprotein)
- MSH6 (mutS homolog 6)
- MSX1 (msh homeobox 1)
- MVB12B (multivesicular body subunit 12B)
- NOC2L (NOC2 like nucleolar associated transcriptional repressor)
- NPAS2 (neuronal PAS domain protein 2)
- NPRL3 (NPR3 like, GATOR1 complex subunit)
- NQO2 (N-ribosyldihydronicotinamide:quinone dehydrogenase 2)
- NRG1 (neuregulin 1)
- NVL (nuclear VCP like)
- OXA1L (OXA1L mitochondrial inner membrane insertase)
- P2RY13 (purinergic receptor P2Y13)
- PCM1 (pericentriolar material 1)
- PHGDH (phosphoglycerate dehydrogenase)
- PLK1 (polo like kinase 1)
- POLD4 (DNA polymerase delta 4, accessory subunit)
- POLG2 (DNA polymerase gamma 2, accessory subunit)
- POP4 (POP4 ribonuclease P/MRP subunit)
- PRDX6 (peroxiredoxin 6)
- PSMB1 (proteasome 20S subunit beta 1)
- PUM2 (pumilio RNA binding family member 2)
- RAB3GAP1 (RAB3 GTPase activating protein catalytic subunit 1)
- RB1 (RB transcriptional corepressor 1)
- RBM48 (RNA binding motif protein 48)
- RFX5 (regulatory factor X5)
- RPAP1 (RNA polymerase II associated protein 1)
- SHB (SH2 domain containing adaptor protein B)
- SLC25A46 (solute carrier family 25 member 46)
- SMNDC1 (survival motor neuron domain containing 1)
- STAT5B (signal transducer and activator of transcription 5B)
- SYT11 (synaptotagmin 11)
- TAF6 (TATA-box binding protein associated factor 6)
- TCERG1 (transcription elongation regulator 1)
- TMCO1 (transmembrane and coiled-coil domains 1)
- TOP2A (DNA topoisomerase II alpha)
- TPI1 (triosephosphate isomerase 1)
- TRAPPC6A (trafficking protein particle complex subunit 6A)
- UBE3C (ubiquitin protein ligase E3C)
- USP14 (ubiquitin specific peptidase 14)
- UTP25 (UTP25 small subunit processome component)
- WIPF2 (WAS/WASL interacting protein family member 2)
- WSB1 (WD repeat and SOCS box containing 1)
